Organism: Homo sapiens
Source: Harmonizome dataset CM4AI KOLF21J CRISPRi Gene Perturbation Atlas
Set type: gene perturbation
Association: gene-gene perturbation associations by differential expression of gene A following perturbation of gene B
Measurement: gene expression by RNA-seq

Increased expression (226):
USH1G, OR8A1, BSND, NANOS3, MAGEA2, UGT1A8, PRODH2, ZBTB42, SGPP2, SLC25A41, OR2AG1, ADGRE3, PI16, SLC22A10, RNF151, FOLR1, UPK3A, CD6, INHBA, NAPSA, EQTN, SLC6A3, SLC26A4, CDKN2B, AADACL4,
CRYGC, IL2RA, TAS2R13, SPX, LOC105378220, ABCA6, STAP1, ERAP2, SPDEF, G6PC2, MEIKIN, FABP12, PAX2, SLC15A5, CEP295NL, LRG1, NEU4, SSTR5, ASPA, OTUD6A, BRINP3, GPHB5, CD34, HHEX, SCPPPQ1,
SPATS1, BTBD2, PTH1R, ZAR1, OPRM1, FMO1, FMO2, TMEM40, WNT16, TSPAN1, STING1, H1-6, SPMIP11, H4C15, C20orf204, H4C14, STPG3, GSTT4, GARIN1A, C1QTNF12, GUCY1A1, VSIR, TBX10, OR7D2, MYOC,
TBX3, TLR6, ZNF575, CXCL16, PTP4A1, OR7C1, VIT, PTPRC, PCDHA8, SPDYC, ARMS2, MROH5, SOAT2, PLEK2, ABHD15, PTH, PGLYRP2, NR0B1, MS4A13, CDK5R2, GJD4, ACTL8, MAGEB17, TBC1D10C, INHA,
GOLGA6A, TDRD10, TRADD, CPA2, CDH10, TBXA2R, ENTPD3, KISS1, SLC7A9, FAM163A, HSF4, CHRFAM7A, PLA2G4E, MYF5, OR56A4, C18orf63, EFCAB9, UBQLNL, FATE1, LCN1, THBD, FBXO40, C11orf42, KCNA1, CPN2,
TM4SF19, DKK1, SMPD1, MB, CCDC177, UPK1A, ART4, FAIM2, NMBR, FAM135B, CWH43, CTXN3, ITGB7, SLC17A8, TPPP2, TPPP3, LYZ, SOSTDC1, C1orf105, CHST7, ZMYND15, CROCC2, ALLC, GRAP2, CD8A,
APOL3, SPINT4, ASCL2, CCDC28A, RNF224, CACNG3, CD226, IFNK, TMEM176A, SUN3, IL17B, APOL4, APOL6, AREG, ISLR2, XCR1, ACKR2, CLCA4, KCNJ13, CFAP119, SPECC1, ICAM4, CSTF3, SLC33A1, RPS29,
COA6, H2BC15, PDE11A, PKN2, SLC41A2, KRABD3, PTGES3L, UBAP2L, ZNF521, NELFA, ZNF12, PPIE, CXADR, IL17C, NLRP10, RPS27, SPEF1, TMEM44, ISCA2, NLRP1, LOXL3, AKT1, MTM1, TMEM196, CD38,
ALDH1A1, FLNC, C2orf72, NMUR1, FBXO15, HTR3E, C18orf32, DARS1, LGALS1, MFF, NSUN7, MAPK8IP3, NXPH1, SLC25A32, EIF5A2, WNT2B, MAST2, SLC19A2, SCARA5, NDUFS4, GJA1, TESC, VWA5A, ATP5F1D, PPP1R16A,
TBC1D8B

Decreased expression (94):
- TSPAN33 (tetraspanin 33)
- RIOK3 (RIO kinase 3)
- ANKRD45 (ankyrin repeat domain 45)
- CYP1B1 (cytochrome P450 family 1 subfamily B member 1)
- DDX47 (DEAD-box helicase 47)
- ENPP3 (ectonucleotide pyrophosphatase/phosphodiesterase 3)
- ZBTB7C (zinc finger and BTB domain containing 7C)
- REEP6 (receptor accessory protein 6)
- INA (internexin neuronal intermediate filament protein alpha)
- ROM1 (retinal outer segment membrane protein 1)
- TLE6 (TLE family member 6, subcortical maternal complex member)
- LCP2 (lymphocyte cytosolic protein 2)
- MAPK15 (mitogen-activated protein kinase 15)
- GABRG1 (gamma-aminobutyric acid type A receptor subunit gamma1)
- GH2 (growth hormone 2)
- ABO (ABO, alpha 1-3-N-acetylgalactosaminyltransferase and alpha 1-3-galactosyltransferase)
- NSMCE2 (NSE2 SUMO ligase component of SMC5/6 complex)
- GADL1 (GAD like acidic amino acid decarboxylase 1)
- CIMIP3 (ciliary microtubule inner protein 3)
- RGL4 (ral guanine nucleotide dissociation stimulator like 4)
- SUSD2 (sushi domain containing 2)
- PAX7 (paired box 7)
- PGA5 (pepsinogen A5)
- KCNAB3 (potassium voltage-gated channel subfamily A regulatory beta subunit 3)
- BBS5 (Bardet-Biedl syndrome 5)
- IGSF22 (immunoglobulin superfamily member 22)
- SPINK9 (serine peptidase inhibitor Kazal type 9)
- HCK (HCK proto-oncogene, Src family tyrosine kinase)
- PIWIL1 (piwi like RNA-mediated gene silencing 1)
- VCX3B (variable charge X-linked 3B)
- AANAT (aralkylamine N-acetyltransferase)
- INCA1 (inhibitor of CDK, cyclin A1 interacting protein 1)
- LGALS14 (galectin 14)
- ZNF114 (zinc finger protein 114)
- C1orf116 (chromosome 1 open reading frame 116)
- MORN2 (MORN repeat containing 2)
- MFSD12 (major facilitator superfamily domain containing 12)
- NOTCH1 (notch receptor 1)
- SSX2IP (SSX family member 2 interacting protein)
- TOR4A (torsin family 4 member A)
- CCDC110 (coiled-coil domain containing 110)
- APBB2 (amyloid beta precursor protein binding family B member 2)
- CDC20 (cell division cycle 20)
- CSNK1E (casein kinase 1 epsilon)
- PITHD1 (PITH domain containing 1)
- CALHM6 (calcium homeostasis modulator family member 6)
- HNRNPUL2 (heterogeneous nuclear ribonucleoprotein U like 2)
- CDK7 (cyclin dependent kinase 7)
- CDK12 (cyclin dependent kinase 12)
- PTPRG (protein tyrosine phosphatase receptor type G)
- ABCD1 (ATP binding cassette subfamily D member 1)
- CNFN (cornifelin)
- CIAO1 (cytosolic iron-sulfur assembly component 1)
- ANAPC10 (anaphase promoting complex subunit 10)
- ZNF628 (zinc finger protein 628)
- BIK (BCL2 interacting killer)
- PICK1 (protein interacting with PRKCA 1)
- GREB1 (growth regulating estrogen receptor binding 1)
- RNF125 (ring finger protein 125)
- BAIAP2 (BAR/IMD domain containing adaptor protein 2)
- MLLT3 (MLLT3 super elongation complex subunit)
- ADAMTS18 (ADAM metallopeptidase with thrombospondin type 1 motif 18)
- FAABTP (fatty acid amide binding transmembrane protein)
- CLTA (clathrin light chain A)
- TRUB1 (TruB pseudouridine synthase family member 1)
- PCTP (phosphatidylcholine transfer protein)
- PDE5A (phosphodiesterase 5A)
- FUBP3 (far upstream element binding protein 3)
- FOXL2 (forkhead box L2)
- AKR1C3 (aldo-keto reductase family 1 member C3)
- AMDHD2 (amidohydrolase domain containing 2)
- EXOSC6 (exosome component 6)
- OR1F1 (olfactory receptor family 1 subfamily F member 1)
- NUTM1 (NUT midline carcinoma family member 1)
- ZNF331 (zinc finger protein 331)
- TAFAZZIN (tafazzin, phospholipid-lysophospholipid transacylase)
- BPGM (bisphosphoglycerate mutase)
- DUS3L (dihydrouridine synthase 3 like)
- C1QTNF1 (C1q and TNF related 1)
- DUSP15 (dual specificity phosphatase 15)
- ANKFN1 (ankyrin repeat and fibronectin type III domain containing 1)
- ARL4A (ARF like GTPase 4A)
- LIN7A (lin-7 cell polarity scaffold A)
- STON2 (stonin 2)
- SYN3 (synapsin III)
- FBXL7 (F-box and leucine rich repeat protein 7)
- JAM2 (junctional adhesion molecule 2)
- BICRAL (BICRA like chromatin remodeling complex associated protein)
- H2BC21 (H2B clustered histone 21)
- E2F3 (E2F transcription factor 3)
- REV3L (REV3 like, DNA directed polymerase zeta catalytic subunit)
- CSPG4 (chondroitin sulfate proteoglycan 4)
- RBL2 (RB transcriptional corepressor like 2)
- TRA2B (transformer 2 beta homolog)

Gene list: GOT1
glutamic-oxaloacetic transaminase 1, soluble. Glutamic-oxaloacetic transaminase is a pyridoxal phosphate-dependent enzyme which exists in cytoplasmic and mitochondrial forms, GOT1 and GOT2, respectively. GOT plays a role in amino acid metabolism and the urea and tricarboxylic acid cycles. The two enzymes are homodimeric and show close homology. [provided by RefSeq, Jul 2008] (NCBI Entrez Gene Database, 2805)
